Gene set: CPC002 VCAP 24H-pd 102807-10.0
Species: Homo sapiens
Database: Enrichr library LINCS L1000 Chem Pert
Set type: genes differentially expressed after treatment with a drug or compound
Resource: https://clue.io/

Up-regulated or higher (37):
- DSG2 (desmoglein 2)
- JUN (Jun proto-oncogene, AP-1 transcription factor subunit)
- ARHGAP28 (Rho GTPase activating protein 28)
- APC (APC regulator of Wnt signaling pathway)
- MFNG (MFNG O-fucosylpeptide 3-beta-N-acetylglucosaminyltransferase)
- ULK2 (unc-51 like autophagy activating kinase 2)
- CBLL1 (Cbl proto-oncogene like 1)
- CYP2W1 (cytochrome P450 family 2 subfamily W member 1)
- CBFA2T2 (CBFA2/RUNX1 partner transcriptional co-repressor 2)
- CA12 (carbonic anhydrase 12)
- GNB5 (G protein subunit beta 5)
- MLNR (motilin receptor)
- ADH5 (alcohol dehydrogenase 5 (class III), chi polypeptide)
- ADRA2A (adrenoceptor alpha 2A)
- CRISP1 (cysteine rich secretory protein 1)
- PRKCI (protein kinase C iota)
- FEZ2 (fasciculation and elongation protein zeta 2)
- CROCC (ciliary rootlet coiled-coil, rootletin)
- CEP76 (centrosomal protein 76)
- IGHA1 (immunoglobulin heavy constant alpha 1)
- CHRDL1 (chordin like 1)
- ABCF2 (ATP binding cassette subfamily F member 2)
- ARID5A (AT-rich interaction domain 5A)
- BATF (basic leucine zipper ATF-like transcription factor)
- NOTCH1 (notch receptor 1)
- CGRRF1 (cell growth regulator with ring finger domain 1)
- CTBS (chitobiase)
- CDHR1 (cadherin related family member 1)
- CEP72 (centrosomal protein 72)
- ITGB4 (integrin subunit beta 4)
- NAXD (NAD(P)HX dehydratase)
- ADRA2B (adrenoceptor alpha 2B)
- IL22RA1 (interleukin 22 receptor subunit alpha 1)
- NMT1 (N-myristoyltransferase 1)
- RGS9 (regulator of G protein signaling 9)
- HDGFL3 (HDGF like 3)
- KATNA1 (katanin catalytic subunit A1)

Down-regulated or lower (38):
- ADRA1A (adrenoceptor alpha 1A)
- AGK (acylglycerol kinase)
- AHCYL2 (adenosylhomocysteinase like 2)
- ATP2A3 (ATPase sarcoplasmic/endoplasmic reticulum Ca2+ transporting 3)
- ATP9A (ATPase phospholipid transporting 9A)
- AURKA (aurora kinase A)
- AVL9 (AVL9 cell migration associated)
- BAHD1 (bromo adjacent homology domain containing 1)
- BCAR3 (BCAR3 adaptor protein, NSP family member)
- BSPRY (B-box and SPRY domain containing)
- C6orf62 (chromosome 6 open reading frame 62)
- CACNA1I (calcium voltage-gated channel subunit alpha1 I)
- CACNB1 (calcium voltage-gated channel auxiliary subunit beta 1)
- CADM4 (cell adhesion molecule 4)
- CALY (calcyon neuron specific vesicular protein)
- CARTPT (CART prepropeptide)
- CCND2 (cyclin D2)
- CRB1 (crumbs cell polarity complex component 1)
- DAXX (death domain associated protein)
- EML3 (EMAP like 3)
- FGFR1 (fibroblast growth factor receptor 1)
- GFAP (glial fibrillary acidic protein)
- GMFB (glia maturation factor beta)
- GP2 (glycoprotein 2)
- HCG4 (HLA complex group 4)
- IKBKB (inhibitor of nuclear factor kappa B kinase subunit beta)
- IL16 (interleukin 16)
- IMPG1 (interphotoreceptor matrix proteoglycan 1)
- ITPR1 (inositol 1,4,5-trisphosphate receptor type 1)
- KCNS3 (potassium voltage-gated channel modifier subfamily S member 3)
- KYAT3 (kynurenine aminotransferase 3)
- MDN1 (midasin AAA ATPase 1)
- OPLAH (5-oxoprolinase, ATP-hydrolysing)
- PPID (peptidylprolyl isomerase D)
- RAD9A (RAD9 checkpoint clamp component A)
- ZNF329 (zinc finger protein 329)
- ZNF821 (zinc finger protein 821)
- ZNF83 (zinc finger protein 83)
